Organism: Homo sapiens
Source: Enrichr library Drug Perturbations from GEO 2014
Set type: genes differentially expressed after treatment with a drug or compound
Resource: http://www.ncbi.nlm.nih.gov/geo/

Up-regulated or higher (1137):
216565_X_AT, 220494_S_AT, ABCE1, ABCF2, ABT1, ACLY, ACOT7, ACSL3, ACSM3, ACTB, ACTG1, ACTN4, ACTR1A, ACTR6, ACVR1B, ADAM10, ADAM17, ADGRE2, ADO, ADRM1, AHCYL1, AHSA1, AIMP2, AK021495, AK2,
AK4, AKAP11, AKIRIN1, AKT1, ALDH1A2, ALDH1B1, ALDOA, ALG3, ALG5, ALG8, AMFR, AMIGO2, AMPD2, ANKRD55, ANP32E, ANTKMT, ANXA1, APMAP, APRT, ARF3, ARG2, ARHGAP22, ARHGAP25, ARHGAP6, ARHGDIA,
ARHGDIB, ARHGEF6, ARIH2, ARL4A, ARPC1B, ARPC2, ARPC4, ARPC5L, ASL, ASNS, ASPH, ASPM, ATF3, ATG101, ATG5, ATIC, ATP13A1, ATP13A2, ATP2A2, ATP2A3, ATP5F1D, ATP6V0A2, ATR, AU147889, AURKB,
B3GNT2, BAMBI, BAZ2A, BCAP31, BCAS2, BCAT1, BCKDK, BCL2, BCL2L1, BCLAF1, BEX4, BF112006, BHLHE40, BID, BLMH, BLTP2, BMS1, BOLA2B, BOP1, BRIX1, BST2, BTN2A1, BUD23, BYSL, BZW1,
BZW2, C11orf24, C1QBP, C2CD2L, C8orf33, C9orf78, CAAP1, CAB39, CACTIN, CACYBP, CAD, CALB1, CALM1, CALM3, CALU, CAP1, CAPG, CAPN15, CARM1, CASS4, CAVIN1, CAVIN2, CBFB, CBS, CBX1,
CCDC85B, CCDC86, CCNA2, CCNB1, CCND2, CCNF, CCNG2, CCNH, CCT3, CCT5, CCT6A, CCT7, CD151, CD24, CD320, CD33, CD3D, CD47, CD52, CD53, CD69, CDC123, CDC20, CDC25B, CDC25C,
CDC42BPA, CDC42BPB, CDC42EP4, CDCA8, CDCP1, CDK2AP1, CDKN3, CEBPB, CEBPD, CEBPG, CEBPZ, CELF2, CENPA, CENPF, CEP55, CFAP20, CFAP298, CFH, CFHR1, CFL1, CFLAR, CHAC1, CHD1, CHD7, CHORDC1,
CIAO1, CIB1, CISD1, CISH, CKB, CKLF, CKS2, CLIC1, CLPB, CMC2, CMTM6, CNIH4, COA3, COA4, COASY, COCH, COMT, COTL1, CREM, CRLF3, CRYZ, CSE1L, CTH, CTPS1, CTSC,
CTSH, CUTC, CXCL2, CXCL3, CXCL8, CYB561, CYCS, CYP51A1, CYREN, DAB2, DAPK1, DARS1, DARS2, DAZAP1, DBI, DBN1, DCTD, DCTN5, DCTPP1, DDA1, DDIT4, DDX10, DDX18, DDX19A, DDX21,
DDX23, DDX39A, DDX39B, DDX46, DDX5, DDX54, DEF6, DEF8, DEGS1, DESI2, DFFA, DGKZ, DGUOK, DHCR24, DHCR7, DHPS, DHRS2, DHX16, DHX30, DHX9, DIAPH1, DLK1, DNAAF5, DNAJA3, DNAJC10,
DNAJC12, DNAJC2, DNMT3B, DNTTIP2, DPAGT1, DPY19L1, DUS1L, DUSP12, DUSP5, EBNA1BP2, EBP, ECM1, EDEM1, EED, EFHD2, EGFL7, EGLN3, EGR1, EHD2, EHD4, EIF1AX, EIF2B1, EIF2S1, EIF3B, EIF3J,
EIF4A3, EIF4EBP1, EIF4G1, EIF4G3, EIF5A, EIF5B, EIF6, ELK1, EMC7, EMC8, EMG1, EML4, ENO1, ENTPD4, ENTR1, EPB41L2, ERAL1, ERH, ERI3, ESPL1, ESYT1, ETV1, ETV4, ETV5, EVA1B,
EVL, EXOSC2, EXOSC4, EXOSC5, EXOSC7, F12, FABP5, FADS1, FAM168B, FAM171A1, FAM216A, FAM3C, FAM86B1, FARSA, FASN, FASTKD4, FBL, FCGR2A, FCGR2C, FCHO1, FDFT1, FDPS, FDX1, FDXR, FGF13,
FGF2, FGFR4, FHOD1, FKBP1A, FKBP4, FKBP5, FLNA, FLNB, FLOT1, FN1, FNBP1, FNDC3B, FOS, FOSL1, FOXK2, FOXL2, FTSJ1, FUBP1, FUS, G3BP1, G3BP2, G6PC3, G6PD, GAB2, GABBR2,
GABRE, GADD45GIP1, GAL, GALE, GARS1, GART, GATA2, GATAD2A, GBE1, GCDH, GCH1, GCLM, GCSHP5, GDF15, GEMIN4, GFPT1, GFUS, GLA, GLO1, GLRX3, GLS, GLUD1, GLUD2, GMFG, GMPPA,
GNB1, GNL2, GNL3, GOLT1B, GORASP2, GOT1, GPI, GPSM3, GRAP2, GRB10, GRINA, GRK2, GRK6, GRPEL1, GSPT1, GSR, GSS, GTF2E2, GTF2H4, GTPBP4, GTSE1, H2AX, H3-3B, HAUS7, HDHD5,
HEATR1, HERPUD1, HES1, HGH1, HJURP, HK2, HLA-E, HMBOX1, HMG20B, HMGA1, HMGCR, HMGCS1, HMGN4, HMMR, HNRNPA0, HNRNPA2B1, HNRNPA3, HNRNPAB, HNRNPDL, HNRNPH3, HOMER1, HOXB2, HPCAL1, HPS5, HRAS,
HSD17B7, HSP90AA1, HSP90AB1, HSP90B1, HSPA13, HSPA14, HSPA4, HSPA4L, HSPA5, HSPA6, HSPA9, HSPBP1, HSPE1, HSPH1, HYOU1, HYPK, IARS1, ICAM1, ID1, ID3, IDH3A, IDI1, IER2, IER3, IFITM1,
IFITM2, IFITM3, IFT57, IGF1, IGFBP4, IL10RA, IL2RG, ILF2, ILF3, IMP4, IMPA1, IMPDH1, INPP1, INSIG1, INTS9, IPO4, IPO7, IQGAP1, IRAK1, IRF3, ISG20L2, ISOC2, ITGA5, ITM2A, ITPR1,
ITPR3, IVNS1ABP, JAK1, JPT1, JUN, JUND, KARS1, KATNB1, KBTBD2, KCNK5, KIF11, KIF14, KIF20A, KIF22, KIF2A, KIF2C, KLF6, KLHDC10, KLHL7, KPNA1, KPNA2, KPNA4, KPNB1, KRT10, KRT18,
KRT8, LAPTM4B, LAPTM5, LARS2, LAS1L, LCP2, LDHA, LDLR, LEF1, LEPR, LEPROTL1, LIMA1, LITAF, LMNB1, LOC100507620, LOC150776, LONP1, LPIN1, LRFN4, LRP12, LRP8, LRRC47, LRRC59, LRRC61, LRRC8B,
LRRC8D, LSG1, LSM4, LSR, LY6E, LYN, LYPLA1, LYRM4, LZTFL1, MACF1, MACROH2A1, MAD2L1, MAFF, MAK16, MANF, MAP1B, MAP2K1, MAP7D1, MAPKAPK3, MAPKAPK5, MARCKS, MARS1, MAST4, MATK, MAZ,
MBNL2, MCAM, MCAT, MCCC2, MCFD2, MCL1, MCUR1, MDN1, ME1, MEA1, MECOM, MED15, MEF2C, MGAT5, MIF, MIR21, MKI67, MLEC, MLF2, MLLT11, MMD, MORC2, MPHOSPH6, MPZL1, MROH7,
MRPL12, MRPL13, MRPL16, MRPL2, MRPL23, MRPL24, MRPL3, MRPL39, MRPL4, MRPS12, MRPS2, MRPS35, MRPS7, MRTO4, MSMO1, MSN, MSRB1, MSTO2P, MTDH, MTF2, MTHFD2, MTMR6, MTRR, MTX2, MUC1,
MYB, MYC, MYCBP, MYL12A, NAA15, NAA35, NAB2, NACC2, NAMPT, NARS2, NAT10, NBPF10, NCAPD2, NCBP1, NDC1, NDUFAF1, NDUFAF4, NDUFS1, NEK2, NELFB, NEMP1, NET1, NFATC3, NFE2L2, NFIL3,
NFKBIA, NGDN, NHP2, NIBAN1, NIPA2, NIPBL, NLE1, NME1, NMT1, NOAZFP, NOC2L, NOC3L, NOC4L, NOL7, NOLC1, NOMO3, NOP16, NOP2, NOP56, NOS3, NQO1, NQO2, NR2F2, NR2F6, NSUN5,
NT5DC2, NTRK1, NUCB1, NUCLEOLIN, NUDC, NUDT15, NUDT3, NUFIP1, NUP107, NUP155, NUP188, NUP58, NUP88, NUP93, NUP98, NXT1, ODC1, ODF2, OGFOD1, OPA1, OPLAH, ORC5, OSBPL10, OSBPL3, P2RX5,
P4HB, PA2G4, PAICS, PAK1IP1, PAK2, PALS2, PANK3, PBK, PCGF2, PCIF1, PCK2, PCYT2, PDAP1, PDCD11, PDCD5, PDE4DIP, PDGFA, PDIA4, PDIA5, PDIA6, PDLIM5, PEA15, PEBP1, PEMT, PES1,
PFAS, PFDN2, PFDN6, PFN1, PGD, PGK1, PGRMC1, PHACTR1, PHACTR2, PHB1, PHGDH, PHLDA2, PI4K2A, PIGA, PIH1D1, PIK3CB, PIK3CG, PIM1, PIM2, PKM, PLAU, PLCL1, PLIN2, PLK1, PLTP,
PLXNA1, PMAIP1, PMM2, PMP22, PMPCA, PNN, PNO1, PNP, POGK, POLD2, POLG2, POLR1C, POLR2D, POLR2E, POLR2F, POLR2H, POLR3D, POLR3E, POLR3G, POLRMT, POM121C, POMP, POPDC3, POR, PPAT,
PPIB, PPID, PPIF, PPM1G, PPP1R14B, PPP1R26, PPP2R2A, PPP2R5A, PPP4R1, PPP5C, PPRC1, PRDX4, PREP, PRF1, PRKCB, PRKCI, PRMT1, PRMT3, PRMT5, PRPF19, PRPF31, PRPF4, PRPF40A, PRPS1, PRR16,
PRR3, PRRC2A, PSAT1, PSMD11, PSMD12, PSMD13, PSMD3, PSME3, PSME4, PSRC1, PTBP1, PTGDR2, PTGER3, PTGES2, PTMA, PTP4A1, PTP4A3, PTPN7, PTS, PTTG1, PUF60, PUM3, PUS7, PWP1, PWP2,
PXN, QKI, R3HDM4, RAB11FIP1, RAB27A, RAB31, RAB8B, RABEPK, RABGGTB, RAC2, RAC3, RAD23A, RAD51C, RAI14, RAN, RANBP1, RANBP9, RANGAP1, RAP1B, RAP2B, RASGRP2, RBM14, RBM28, RBM42, RCC1,
RCHY1, RCOR1, RDH11, REXO2, RFWD3, RFX5, RHEB, RHOB, RHOC, RHOG, RHOH, RIOX1, RIOX2, RMND5A, RNASEH1, RNF126, RNF44, RNPEP, RPF1, RPL39L, RPP40, RPS6KA3, RRAGA, RRAS2, RRM2,
RRP1, RRP12, RRP1B, RRP7A, RRP9, RRS1, RTN2, RUVBL1, RUVBL2, RXYLT1, RYBP, S100A11, SAC3D1, SACS, SAE1, SAMSN1, SAP30, SAR1A, SARS1, SCARB1, SCD, SCG3, SDAD1, SDF2L1, SDF4,
SDHB, SEC23B, SEC23IP, SEH1L, SEL1L3, SELENOT, SENP3, SERBP1, SERPINB1, SERPINB9, SERPINH1, SETD3, SETD4, SETD5, SETP4, SETX, SF1, SF3A2, SF3A3, SF3B4, SFPQ, SGK1, SH2B3, SH2D2A, SHMT2,
SHQ1, SIGMAR1, SINHCAF, SLC16A1, SLC17A7, SLC19A1, SLC19A2, SLC1A5, SLC20A1, SLC25A15, SLC25A32, SLC27A5, SLC29A2, SLC2A14, SLC35B1, SLC35F2, SLC35G2, SLC38A1, SLC38A2, SLC39A14, SLC52A2, SLC5A6, SLC6A6, SLC7A1, SLC7A11,
SLC7A5, SLC7A6, SLCO4A1, SLIRP, SMAGP, SMARCA4, SMCO4, SMURF2, SMYD3, SNRNP70, SNRPA, SNRPA1, SNRPB, SNRPD1, SNRPD3, SNRPF, SNRPG, SNU13, SOCS1, SOCS2, SORT1, SOX5, SPAG9, SPATS2L, SPC25,
SPCS3, SPDL1, SPRED2, SPRY2, SPRY4, SPTBN1, SPTSSA, SRGN, SRM, SRPRA, SRPRB, SRRM1, SRSF1, SRSF2, SRSF3, SRSF7, SSB, SSBP1, SSBP2, SSRP1, ST6GAL1, ST7, STAR, STARD8, STAT3,
STIP1, STK26, STOM, STRAP, STXBP2, SUB1, SUPV3L1, SYNCRIP, SYNGR3, SYNJ2, SYS1-DBNDD2, SZRD1, TACC3, TAF1A, TAF5, TAF9, TAGLN2, TARS1, TBL1X, TBL3, TBPL1, TBX1, TBXA2R, TCOF1, TCP1,
TELO2, TERF1, TFAM, TFB2M, TFCP2, TGDS, TGFB1, TGIF1, THOP1, TIMM10, TIMM13, TIMM23, TIMM44, TIMP1, TLE2, TLE5, TMED10, TMED2, TMED5, TMEM147, TMEM158, TMEM160, TMEM161A, TMEM177, TMEM185B,
TMEM214, TMEM231, TMEM259, TMEM97, TMPO, TMSB10, TMSB4XP8, TNFAIP8, TNFRSF10B, TNFRSF1A, TNFRSF21, TNFSF9, TNIK, TNPO1, TOMM22, TOMM34, TOMM40, TOP2A, TOP2B, TOR1A, TOR1B, TP53BP1, TPI1, TPM4, TPP2,
TPST2, TPX2, TRA2B, TRAF3, TRAF4, TRAP1, TRIB3, TRIM27, TRIP13, TRMT1, TRMT11, TRPV2, TSC22D2, TSEN2, TSLIG3A, TSN, TSPAN4, TSR1, TTC27, TTC4, TUBA1B, TUBB4B, TUBG1, TUFM, TXN,
TXNDC5, TXNRD1, UAP1, UBA1, UBC, UBE2E1, UBE2G2, UBE2L3, UBE2N, UBE2S, UCHL5, UCK2, UMPS, URB1, USP10, USP4, UTP11, UTP14A, UTP25, UTP3, UTP6, VAPA, VARS1, VASP, VCL,
VDAC1, VEGFA, VIM, W87688, WARS1, WDCP, WDR1, WDR12, WDR18, WDR3, WDR43, WDR46, WDR74, WDR77, WSB1, WT1, XBP1, YARS1, YBX3, YES1, YIF1A, YKT6, YRDC, YWHAE, YY1,
ZBTB11, ZFP36L2, ZMPSTE24, ZNF175, ZNF580, ZNF593, ZNF706, ZNF713, ZNHIT6, ZNRD2, ZPR1, ZYX

Gene list: imatinib homo sapiens gpl96 gds3047 chdir
Study: GDS3047
